Insoluble Proteins Decreased In Striatum Of 8 Wk R6/2 Mice Vs WT PMID29166617
Mus musculus, Enrichr library HDSigDB Mouse 2021

Study: PMID:29166617
Set type: gene signatures collected for Huntington's disease research
Resource: https://www.hdinhd.org/

Genes (29):
- Cadps2 (Ca2+-dependent activator protein for secretion 2)
- Calcoco1 (calcium binding and coiled coil domain 1)
- Camkv (CaM kinase-like vesicle-associated)
- Cpne5 (copine V)
- Dmtn (dematin actin binding protein)
- Dnaja2 (DnaJ heat shock protein family (Hsp40) member A2)
- Erc2 (ELKS/RAB6-interacting/CAST family member 2)
- Hacd2 (3-hydroxyacyl-CoA dehydratase 2)
- Hecw2 (HECT, C2 and WW domain containing E3 ubiquitin protein ligase 2)
- Itsn2 (intersectin 2)
- Jcad (junctional cadherin 5 associated)
- Khdrbs1 (KH domain containing, RNA binding, signal transduction associated 1)
- Khdrbs2 (KH domain containing, RNA binding, signal transduction associated 2)
- Lzts1 (leucine zipper, putative tumor suppressor 1)
- Madd (MAP-kinase activating death domain)
- Nav1 (neuron navigator 1)
- Osbpl8 (oxysterol binding protein-like 8)
- Oxr1 (oxidation resistance 1)
- Pitpnm2 (phosphatidylinositol transfer protein, membrane-associated 2)
- Polr1f (RNA polymerase I subunit F)
- Prkca (protein kinase C, alpha)
- Prkcb (protein kinase C, beta)
- Slc25a5 (solute carrier family 25 (mitochondrial carrier, adenine nucleotide translocator), member 5)
- Sorbs1 (sorbin and SH3 domain containing 1)
- Syn1 (synapsin I)
- Syne1 (spectrin repeat containing, nuclear envelope 1)
- Synpo (synaptopodin)
- Ubxn6 (UBX domain protein 6)
- Vcpip1 (valosin containing protein (p97)/p47 complex interacting protein 1)
